CPC006 TYKNU 6H-perhexiline maleate-10.0
Homo sapiens, Enrichr library LINCS L1000 Chem Pert

Set type: genes differentially expressed after treatment with a drug or compound
Resource: https://clue.io/

Up-regulated or higher (73):
ABCA5, ABR, ACBD3, ADAMTS8, ADARB1, ADCYAP1, ADH5, AKR1C2, ANGPT2, APOE, ATP2B3, B9D2, BAIAP2, BATF, BCLAF1, BMP7, C5, CARMIL1, CBLL1, CD44, CD84, CEP76, CFH, CHD5, CHD8,
CLDN7, CLEC4A, CRBN, CTBP2, CXCR4, DBH, DNMT3L, DPM2, DSG2, DTL, DTNA, EMC7, ERG, GGCX, HAVCR1, HEG1, HMBS, ID4, IER3IP1, IFNA2, ITGB4, ITGB5, JAK3, KCNK5, LHX1,
MNAT1, MVB12B, NMT1, NOTCH1, NPM1, NUDT21, PHKB, PPFIBP2, PPP2R3C, PRAF2, PRB1, PTK2B, PTPN21, SMC1A, SOS2, STX1A, TANC2, TCF20, TM9SF1, UBE2C, UTP14A, ZWINT, ZXDB

Down-regulated or lower (37):
ADAM17, ADCY9, APMAP, APOC4, ATP6V1D, BCAT1, BICC1, BMP1, CASKIN2, CBLB, CDK10, CEP135, CMA1, COPB2, COPZ1, CYP1A1, DICER1, DKFZP434A062, DNAJC9, ENPP1, FAM234B, FAT1, FBN1, GABRR2, GBE1,
GIT2, GPR31, HSPA1A, KIRREL1, MAP3K3, MBD3, MIS18A, QTGAL, SATB1, SLC27A3, ZBTB3, ZMYM2
